Silenced gene: MRPS18B
Species: Homo sapiens
Database: CM4AI KOLF21J CRISPRi Gene Perturbation Atlas, Harmonizome

Up-regulated genes (279):
DPH6, ZG16, DLG2, ACSM3, SSPN, CNIH4, DRC1, BMP7, H4C14, SULT1A2, SPATA9, ANKRD42, C11orf21, HTR7, PRRT1, IL40, KLK12, IZUMO4, CD22, FAM3B, NPIPA8, SRL, CHCT1, ENDOU, TAS2R31,
BAHCC1, SLC22A24, PENK, ANKRD13D, SCUBE1, TRPV2, CYP2C19, CKM, C12orf42, LMO1, NR4A3, BIN2, ZSCAN10, KLRD1, OVGP1, TMA7B, CCDC38, CCDC166, LCN15, NPY1R, IGSF22, IL1A, ERAS, CCDC88C, ATG10,
POLR1F, S100G, DNAH14, RIPOR1, FNDC9, NME8, LYL1, GAD1, ZG16B, MAP6, LGALS2, POU2F3, PTPN7, ALAS2, LILRB3, CYB5D2, ZNF644, BRINP3, ABCA10, GNGT2, OR2A7, ZMYND15, GNMT, DENND1C, SLC30A10,
ZNF195, GFI1B, TENT5C, DNMT3L, AWAT2, TTYH2, KRTAP5-11, WNT9B, SMIM30, SPAG4, MATN2, FLACC1, SCN7A, PLPP1, IL6, RNASE6, ENO1, CENPC, C11orf42, FLRT3, TMEM74B, LOX, TNFSF13B, IFFO1, AXDND1,
ADRA1A, SIRT4, PFN4, BBS4, MNMIP1, H4C9, PBLD, EIF2AK3, FAM133A, LYPD5, SAXO4, ACE, OPTC, ALOX15, GDF11, FOXJ1, IL32, KSR2, SFRP5, CDK5, CXCL13, C19orf53, PSORS1C2, CSGALNACT1, ITPKB,
VSIG10L2, GPR6, GPX5, ZNF630, ADGRD1, AKAP3, SLITRK3, OTOA, MGAM, LCN12, CLDN5, PTP4A1, TMEM64, LRRC9, WDR44, HTR3E, RPL3L, ACP5, ITPRID1, SPATA45, TPPP, EMILIN3, CYP39A1, ABLIM3, SCN10A,
SCGB1A1, RASAL2, LOC124903233, ACTL6B, CYP2A6, SERPINB8, FNDC11, C11orf86, ZNF436, CFAP73, HSD3B7, ZNF404, PRSS21, SLC16A2, EOLA1, HIVEP2, OR14A2, TMEM88, AGO3, ABCC3, LRCH2, ZNF717, PNLIPRP1, SNED1, OR52H1,
SLC60A1, RAD51AP2, NPFFR2, EHF, NWD2, SUN3, KCNK2, VAV1, ANGPTL3, APOC1, GPR162, OR2L2, NEIL3, ABCD3, ACSM1, ADAMTSL2, RBPJL, CALCA, LOXL4, DUSP9, AZU1, TTC22, DYNC2I1, ARHGAP9, PIGZ,
EEF1A1, ACADSB, PTGER4, PABPC4L, FZD9, CDHR4, ETV7, AGXT2, ELL3, GJC2, ALG1L2, STAP1, OR9Q1, RFX3, TMEM191C, CFAP65, SLA, HGD, DNAH1, CRTC1, ARL6IP6, ZNF155, ZBED11, SST, MED28,
KCNJ13, PITX3, GPX6, GOLGA8H, P2RY6, MST1, ASB4, SMIM31, MAMLD1, RGSL1, LMX1B, POU3F3, GOLGA8K, ARMC12, POMGNT2, GOLGA6B, NAE1, AJM1, BPI, BTK, MYH7B, CD70, HDC, WDR93, GFRA1,
CBFA2T3, TSPAN16, TINCR, TRMT10B, NEURL3, ADPGK, PDZK1IP1, MARK1, WFDC6, SPX, NEU4, NPIPA6, ZNF324, THSD7A, SLC47A1, ARG1, SLC34A3, PTPRU, HEY1, ESYT2, SLC5A12, SLC16A3, DUSP26, BRPF1, RNASE4,
FCRLB, PCDHA3, SLC9C2, FCMR
